# LPAR6 knockdown 96h HEPG2

Organism: Homo sapiens
Source: Enrichr library L1000 Kinase and GPCR Perturbations
Set type: genes differentially expressed after knockdown, knockout, mutation or overexpression of the named gene
Resource: https://clue.io/

Up-regulated or higher (300):
ACE, ACLY, ACO2, ACOXL, ACTL7A, ACTL7B, ADCYAP1R1, ADRB1, AGFG1, AKAP4, ALDOC, ALPK1, AMACR, ANAPC10, ANAPC2, ANKRD36BP2, APOL1, APRT, ARFGAP1, ARHGAP28, ARSD, ASMTL-AS1, ATP1A2, ATP6V0E1, ATXN3,
BBC3, BCAR3, BMP2K, BTC, BTG4, C1QTNF1, C8ORF60, CADM3, CANT1, CARD10, CATR1, CCAR2, CCDC40, CCL17, CDK12, CDX4, CDY1, CES1P1, CFP, CHRD, CHRNA4, CLOCK, CMA1, CNKSR2, COLGALT1,
COQ3, CORT, CPEB3, CPN2, CTNNA1, CYP2A6, CYP2R1, DCK, DDX4, DDX49, DDX52, DECR1, DNAAF11, DNAJA3, DNAL4, DTX3, DUX4L8, EIF3D, EIF5B, ELOA2, EPM2A, EPN2, ERC2-IT1, FAAH, FAM182A,
FAM182B, FASTKD3, FBXO11, FBXO4, FGF8, FHOD1, FN3K, FNDC8, FRK, FSCN2, FXR1, GALR2, GAPDH, GART, GCM2, GDF15, GFRA1, GGA1, GK, GNAQ, GNPTAB, GPR17, GPR4, GPR6, GPR85,
GRIN2D, GRK4, GRM3, GRM5, GRSF1, GSC2, GSG1, GTF2A1, H2BC11, H4C7, HCRTR1, HLA-DRB4, HMOX2, HNRNPAB, HOXB8, HSD17B3, HTR1A, ICAM3, IFNA8, IFT38, IL12B, IL15RA, IL4, IMPDH2, IMPG1,
INSL6, KCNA6, KCNJ14, KIF24, KIF5C, KIR3DL1, KLHL35, KLHL4, KRTAP2-4, KRTAP9-9, LAMTOR2, LASP1, LBX1, LCT, LINC00837, LOC155060, LOC647070, LRRC3, LY6G5C, LY6G6E, LYZL6, MADCAM1, MAGIX, MAPK1IP1L, MAPK4,
MBL1P, MCF2, MERTK, MLH3, MLLT1, MRPS16, MRPS34, MRPS7, MSTN, MUC5AC, MUS81, MYCN, MYRF, NBR2, NECTIN2, NF1, NLGN3, NOL12, NOP14-AS1, NOVA1, NOX3, NPC1, NR5A2, NRXN1, NSDHL,
NUDC, ODF2, OGFR, OGT, OMG, OR7C1, PAK5, PAPOLB, PAX2, PCDHA5, PCDHA6, PCDHGA11, PCDHGA8, PDX1, PEX16, PHF7, PIEZO2, PIK3CG, PIK3R5, PIP4K2B, PLEKHA8P1, PPIAL4A, PPP1R37, PPP1R7, PQBP1,
PRKACB, PRKDC, PRKN, PRM1, PROZ, PSMC3IP, PTH, PUM1, PVR, PYCARD, PYY, RAB9BP1, RAD21L1, RAD52, RAP1GDS1, RARS1, RAVER2, RBM10, RBM25, RFX1, RGS7, RNASE1, RNPS1, RPAIN, RPL10L,
RPL23AP53, RPL37A, RPS11, RPS12, RXFP3, SCN8A, SECISBP2L, SEPTIN6, SIM1, SLC25A14, SLC26A1, SLC39A6, SLC49A3, SLC6A11, SLC6A6, SMR3A, SNU13, SOX14, SOX18, SPACA1, SPIDR, SPIN2A, SSTR5, STUB1, SZT2,
TACR1, TAF1, TAF7L, TAS2R3, TBL1Y, TBPL1, TBX10, TBX6, TECTA, TEF, TEFM, TEX12, THOC5, TLE6, TLX2, TLX3, TMEM143, TMEM45A, TNIK, TNNI3K, TNR, TPPP3, TRMT44, TRPC5, TSPAN2,
TSSK2, TTC38, TTTY2, UBA5, UBA6, VCAM1, VDAC1, VENTX, VENTXP1, WARS2, WDR43, WIF1, WNT3, XCR1, YEATS2, ZBTB33, ZBTB6, ZFP2, ZNF146, ZNF324B, ZNF516, ZNF576, ZNF771, ZNRF4, ZPR1P1

Down-regulated or lower (300):
SKIL, MCM6, RNF5, RRP15, HOXA4, ANXA7, MSH6, FABP2, TBX19, BRD7P3, EXOC6B, RTL8C, GPC5, NEDD4, DHX35, ORAI2, PTPRS, SLIT3, VPS51, CDH15, SETD1B, PAX5, JMJD6, TCF3, TRGV5,
ARL4D, MED8, MRPS27, ART3, ARMCX4, CCZ1, ADAP1, DHX16, ACTG1, PSMD1, SSBP2, CHRNE, RNF41, E2F5, VIPR2, CHAF1B, JPH2, ITSN2, ZNF84, PCDHGA1, TNMD, ARPIN, NPLOC4, MTMR7, ALOXE3,
CPLANE1, HIVEP1, GRM8, FASTKD4, UBE3B, MYL6, ZNF3, DSCAM, TMEM214, BLK, KRT4, PTPRF, LIF, HUNK, PPP2R5B, SPINT3, TIMELESS, BCL2, CLCN1, GRAP2, RHOBTB3, ABCA11P, TAPT1, AP4E1, LIN7B,
ECH1, MRPL40, KRT38, TUT1, PPL, TLCD3A, ANP32CP, BCOR, IFNA16, RPS4X, OR3A3, JAK3, TUBA1A, GJC2, ADRA2A, ADD2, DHRS12, SLC2A1, KLRD1, STAT2, ADCY1, MCM3AP, RAC1, PDE6H, CA4,
AVL9, APBB1, PARVA, FBN2, ADAM19, NEUROD4, SLC15A2, ENTPD1, PMS2P2, TNFSF9, OVOL2, C1orf159, RARG, OTOF, BPHL, RPS24, PCDHGB6, GLB1, MGAM, TMEM41B, OASL, FXR2, TAS2R14, MTDH, RPN2,
SLC6A15, ST6GALNAC2, IFNA7, HRH4, COX8A, SH3GL1, SMPD1, VCL, TEX10, CLDN4, NRF1, IHH, ZMIZ2, TUBGCP4, DNTTIP2, EMC3, TLK2, LGALS3BP, WNT6, BTN2A3P, MIA2, KCNC4, BIN3-IT1, MYO3A, GML,
HDAC9, DROSHA, HERC3, ATP2B4, CPNE6, SRCAP, PRKACG, FRMD1, OR1E1, GRIP2, TMEM184C, PLCD1, SLC2A4, MLEC, NUCB1, HCN2, USP25, EXOG, SAA3P, GIPR, KCNB2, ESD, MAP4K2, UBE3C, MEP1A,
UBOX5, FMO6P, ZNF358, TPT1, NCSTN, IL13, SEC24C, PLIN2, MUC8, LZTR1, EFNA2, CEACAM21, NCKIPSD, SUV39H2, HTATSF1, SLC9A7, TRPV5, HDGF, HTR3B, CDIPT, NUP107, IL22RA1, TCL1B, HMGB1, INKA2,
KSR1, ANP32E, CNTNAP2, MTMR10, HIF3A, HOXC5, RPS16, PPP1R11, ZNF322P1, TSPAN9, CD177, LDAH, RFX7, LOC389906, MYO1A, PPARD, VSIG10, TYMS, MUTYH, THRA, CCDC82, IL5RA, DRAP1, GNAS, UPK1A,
SULT4A1, ALOX12, DXO, MTREX, TMCO1, MYH14, REC8, KCNH1, MICAL3, IKZF4, HOXA3, POLR2C, LGALS2, CTF1, SSX7, PPARA, KDM4C, GUCA1B, ELAVL3, GLP1R, COL13A1, MANBA, AKR7A2, ANKH, EXOC7,
IST1, ACTB, FOLR1, GRM4, ASB4, RIMS3, SEMA7A, CNGA3, PYGB, GNS, LEMD3, RPS3, ATF7IP, OSBPL10, UBE2L6, TMPRSS15, CAMK2G, SPEN, PSMB2, OGG1, LINC01565, SRF, CCDC9, POFUT2, KHNYN,
BRINP1, RPL9, GTF2A2, MCHR1, DNM2, GOLGA2P5, RPL39L, CNKSR1, PSG6, AFTPH, PIGB, OR1A1, NHLH2, PAQR5, CRCP, DOC2B, OR12D3, RBM17, TUBA8, CHRM2, ROR1, CDK19, TMEM50A, CHEK2, SYNGR1
